LJP006 LNCAP 24H-HG-6-64-01-1.11
Homo sapiens, Enrichr library LINCS L1000 Chem Pert

Set type: genes differentially expressed after treatment with a drug or compound
Resource: https://clue.io/

Up-regulated or higher (79):
- ARHGEF2 (Rho/Rac guanine nucleotide exchange factor 2)
- PXDN (peroxidasin)
- SLC7A11 (solute carrier family 7 member 11)
- ZNF91 (zinc finger protein 91)
- PLK2 (polo like kinase 2)
- ZYX (zyxin)
- NMRK1 (nicotinamide riboside kinase 1)
- PAPSS2 (3'-phosphoadenosine 5'-phosphosulfate synthase 2)
- DNAJC12 (DnaJ heat shock protein family (Hsp40) member C12)
- ANXA1 (annexin A1)
- GADD45A (growth arrest and DNA damage inducible alpha)
- ENPP4 (ectonucleotide pyrophosphatase/phosphodiesterase 4)
- ZIC1 (Zic family zinc finger 1)
- HMOX1 (heme oxygenase 1)
- TSC22D3 (TSC22 domain family member 3)
- MCFD2 (multiple coagulation factor deficiency 2, ER cargo receptor complex subunit)
- CCPG1 (cell cycle progression 1)
- VEGFA (vascular endothelial growth factor A)
- MFAP5 (microfibril associated protein 5)
- ID2 (inhibitor of DNA binding 2)
- ADGRG2 (adhesion G protein-coupled receptor G2)
- CXCL12 (C-X-C motif chemokine ligand 12)
- GFPT1 (glutamine--fructose-6-phosphate transaminase 1)
- PDGFC (platelet derived growth factor C)
- C6orf62 (chromosome 6 open reading frame 62)
- BNIP3L (BCL2 interacting protein 3 like)
- WT1 (WT1 transcription factor)
- DEFB1 (defensin beta 1)
- IGFBP3 (insulin like growth factor binding protein 3)
- TMEM45A (transmembrane protein 45A)
- ATF5 (activating transcription factor 5)
- TRAM1 (translocation associated membrane protein 1)
- DUSP22 (dual specificity phosphatase 22)
- C1QA (complement C1q A chain)
- CEMIP2 (cell migration inducing hyaluronidase 2)
- PDZD2 (PDZ domain containing 2)
- CLU (clusterin)
- CD24 (CD24 molecule)
- TLE1 (TLE family member 1, transcriptional corepressor)
- DNAJB9 (DnaJ heat shock protein family (Hsp40) member B9)
- CRABP2 (cellular retinoic acid binding protein 2)
- EGF (epidermal growth factor)
- CLDN10 (claudin 10)
- SCARB2 (scavenger receptor class B member 2)
- HP (haptoglobin)
- CTH (cystathionine gamma-lyase)
- H2AC6 (H2A clustered histone 6)
- TPP1 (tripeptidyl peptidase 1)
- INHBE (inhibin subunit beta E)
- SH3BGRL (SH3 domain binding glutamate rich protein like)
- CD163 (CD163 molecule)
- CEBPB (CCAAT enhancer binding protein beta)
- BAMBI (BMP and activin membrane bound inhibitor)
- ABHD4 (abhydrolase domain containing 4, N-acyl phospholipase B)
- PDLIM5 (PDZ and LIM domain 5)
- SELENBP1 (selenium binding protein 1)
- CP (ceruloplasmin)
- ATF4 (activating transcription factor 4)
- SELENOP (selenoprotein P)
- TRIB3 (tribbles pseudokinase 3)
- RBKS (ribokinase)
- PEG10 (paternally expressed 10)
- MIR22HG (MIR22 host gene)
- MAFB (MAF bZIP transcription factor B)
- SATB1 (SATB homeobox 1)
- C1QB (complement C1q B chain)
- STAB1 (stabilin 1)
- MAN2A1 (mannosidase alpha class 2A member 1)
- ASAH1 (N-acylsphingosine amidohydrolase 1)
- NUPR1 (nuclear protein 1, transcriptional regulator)
- YPEL5 (yippee like 5)
- WIPI1 (WD repeat domain, phosphoinositide interacting 1)
- NUCB2 (nucleobindin 2)
- CHAC1 (ChaC glutathione specific gamma-glutamylcyclotransferase 1)
- ZFAND5 (zinc finger AN1-type containing 5)
- CITED2 (Cbp/p300 interacting transactivator with ED-rich tail 2)
- GAS1 (growth arrest specific 1)
- MGLL (monoglyceride lipase)
- LOC728855

Down-regulated or lower (135):
- NUSAP1 (nucleolar and spindle associated protein 1)
- CHEK1 (checkpoint kinase 1)
- MMP3 (matrix metallopeptidase 3)
- BIRC5 (baculoviral IAP repeat containing 5)
- RFC5 (replication factor C subunit 5)
- ESPL1 (extra spindle pole bodies like 1, separase)
- RRM1 (ribonucleotide reductase catalytic subunit M1)
- MAD2L1 (mitotic arrest deficient 2 like 1)
- FEN1 (flap structure-specific endonuclease 1)
- MYBL2 (MYB proto-oncogene like 2)
- ZWINT (ZW10 interacting kinetochore protein)
- MCM5 (minichromosome maintenance complex component 5)
- PBK (PDZ binding kinase)
- CDK2 (cyclin dependent kinase 2)
- BRCA1 (BRCA1 DNA repair associated)
- PCNA (proliferating cell nuclear antigen)
- CDC25A (cell division cycle 25A)
- MMP12 (matrix metallopeptidase 12)
- MCM7 (minichromosome maintenance complex component 7)
- RAD51 (RAD51 recombinase)
- TPX2 (TPX2 microtubule nucleation factor)
- ASCL1 (achaete-scute family bHLH transcription factor 1)
- NUP85 (nucleoporin 85)
- KIF15 (kinesin family member 15)
- POLD1 (DNA polymerase delta 1, catalytic subunit)
- AKT3 (AKT serine/threonine kinase 3)
- CCNE2 (cyclin E2)
- TMPO (thymopoietin)
- NCAPD2 (non-SMC condensin I complex subunit D2)
- TFF3 (trefoil factor 3)
- INPP4B (inositol polyphosphate-4-phosphatase type II B)
- TIMELESS (timeless circadian regulator)
- NEK2 (NIMA related kinase 2)
- ASF1B (anti-silencing function 1B histone chaperone)
- KIF20A (kinesin family member 20A)
- MKI67 (marker of proliferation Ki-67)
- HMGB2 (high mobility group box 2)
- HJURP (Holliday junction recognition protein)
- OLFM4 (olfactomedin 4)
- CENPU (centromere protein U)
- FANCG (FA complementation group G)
- NCAPD3 (non-SMC condensin II complex subunit D3)
- CENPF (centromere protein F)
- NCAPG2 (non-SMC condensin II complex subunit G2)
- CDC6 (cell division cycle 6)
- VRK1 (VRK serine/threonine kinase 1)
- TK1 (thymidine kinase 1)
- ZWILCH (zwilch kinetochore protein)
- CEP55 (centrosomal protein 55)
- FN1 (fibronectin 1)
- RACGAP1 (Rac GTPase activating protein 1)
- KNTC1 (kinetochore associated 1)
- MCM6 (minichromosome maintenance complex component 6)
- MELK (maternal embryonic leucine zipper kinase)
- BUB1 (BUB1 mitotic checkpoint serine/threonine kinase)
- LMNB1 (lamin B1)
- CDC45 (cell division cycle 45)
- RAD51AP1 (RAD51 associated protein 1)
- NDC80 (NDC80 kinetochore complex component)
- CDT1 (chromatin licensing and DNA replication factor 1)
- DLGAP5 (DLG associated protein 5)
- CENPE (centromere protein E)
- DTL (denticleless E3 ubiquitin protein ligase adapter)
- RFC2 (replication factor C subunit 2)
- GINS1 (GINS complex subunit 1)
- GMNN (geminin DNA replication inhibitor)
- RRM2 (ribonucleotide reductase regulatory subunit M2)
- DSCC1 (DNA replication and sister chromatid cohesion 1)
- KIF4A (kinesin family member 4A)
- DCK (deoxycytidine kinase)
- SERPINF1 (serpin family F member 1)
- EBP (EBP cholestenol delta-isomerase)
- PCLAF (PCNA clamp associated factor)
- TRIP13 (thyroid hormone receptor interactor 13)
- AURKB (aurora kinase B)
- GEM (GTP binding protein overexpressed in skeletal muscle)
- RFC4 (replication factor C subunit 4)
- KIF11 (kinesin family member 11)
- PNP (purine nucleoside phosphorylase)
- TACC3 (transforming acidic coiled-coil containing protein 3)
- LIG1 (DNA ligase 1)
- FBXO5 (F-box protein 5)
- CKS2 (CDC28 protein kinase regulatory subunit 2)
- ATAD2 (ATPase family AAA domain containing 2)
- BUB1B (BUB1 mitotic checkpoint serine/threonine kinase B)
- FANCI (FA complementation group I)
- NCAPH (non-SMC condensin I complex subunit H)
- PLK1 (polo like kinase 1)
- MCM4 (minichromosome maintenance complex component 4)
- GINS2 (GINS complex subunit 2)
- POLA2 (DNA polymerase alpha 2, accessory subunit)
- RFC3 (replication factor C subunit 3)
- VIM (vimentin)
- CHAF1A (chromatin assembly factor 1 subunit A)
- MSH2 (mutS homolog 2)
- CXCL8 (C-X-C motif chemokine ligand 8)
- UBE2C (ubiquitin conjugating enzyme E2 C)
- STMN1 (stathmin 1)
- HELLS (helicase, lymphoid specific)
- TUBG1 (tubulin gamma 1)
- ACP5 (acid phosphatase 5, tartrate resistant)
- LMNB2 (lamin B2)
- CDK1 (cyclin dependent kinase 1)
- NCAPG (non-SMC condensin I complex subunit G)
- RPL39L (ribosomal protein L39 like)
- FOXM1 (forkhead box M1)
- PLK4 (polo like kinase 4)
- CIT (citron rho-interacting serine/threonine kinase)
- YKT6 (YKT6 vesicular SNARE protein)
- MCM10 (minichromosome maintenance 10 replication initiation factor)
- H2AX (H2A.X variant histone)
- NR3C1 (nuclear receptor subfamily 3 group C member 1)
- PFKP (phosphofructokinase, platelet)
- NEMP1 (nuclear envelope integral membrane protein 1)
- DHRS2 (dehydrogenase/reductase 2)
- EXO1 (exonuclease 1)
- ASPM (assembly factor for spindle microtubules)
- TYMS (thymidylate synthetase)
- CDCA4 (cell division cycle associated 4)
- SHCBP1 (SHC binding and spindle associated 1)
- CHEK2 (checkpoint kinase 2)
- TOP2A (DNA topoisomerase II alpha)
- MCM2 (minichromosome maintenance complex component 2)
- KIF18B (kinesin family member 18B)
- MCM3 (minichromosome maintenance complex component 3)
- DHFR (dihydrofolate reductase)
- CCNA2 (cyclin A2)
- LDHB (lactate dehydrogenase B)
- CDC20 (cell division cycle 20)
- RNASEH2A (ribonuclease H2 subunit A)
- DBF4 (DBF4-CDC7 kinase regulatory subunit)
- RPA2 (replication protein A2)
- PRC1 (protein regulator of cytokinesis 1)
- GTSE1 (G2 and S-phase expressed 1)
- HMMR (hyaluronan mediated motility receptor)
